Effect Cdk6 Murine Transcriptome GSE145219 1
Mus musculus, Enrichr library RNAseq Automatic GEO Signatures Mouse

Study: GSE145219
Set type: genes differentially expressed between conditions of a GEO RNA-seq study

Up-regulated or higher (250):
0610030E20Rik, 5830417I10Rik, A630001G21Rik, Adamts6, Ager, Amn1, Ankrd16, Ankrd26, Ankrd34a, Ap3m2, Arhgef12, Asb7, Atf7, Atn1, Atp10a, Atp8a1, AW146154, B230219D22Rik, Bach2, Bbx, Bcdin3d, Bdp1, Braf, C920009B18Rik, Cabp4,
Camta2, Cbfa2t3, Cbx7, Ccdc127, Ccdc18, Ccdc51, Ccdc77, Ccnl2, Ccpg1, Cdc37l1, Cenpc1, Cep128, Cep250, Cfap97, Chd6, Clk2, Clk4, Coxfa4l3, Crebl2, Csnk1g1, Ddit4, Ddx11, Degs2, Dennd2d, Dennd4b,
Dmtf1, Dop1a, Dtx3l, Efcab14, Eif2ak2, Elmod2, F830016B08Rik, Fam78b, Far2, Fbxl20, Fgd4, Fkbpl, Foxo1, Foxp1, G2e3, Gbp6, Gen1, Gfm2, GM10040, Gm14173, Gm14308, Gm17131, Gm17132, Gm18716, GM21750,
Gm42628, Gm42669, Gm42927, Gm43498, Gm43540, Gm45038, Gm45105, Gm6548, Gm7278, Gm7324, Gm7609, Golga4, Gon4l, Gpbp1l1, Gpr152, Gtpbp2, Gvin4, Gys1, H2-K1, H2-M3, H2-Oa, H2-Q10, H2-Q4, H2-Q5, H2-Q6,
H2-Q7, H2-T10, Harbi1, Hectd2, Hectd4, Helz2, Hemk1, Hes1, Htt, Ifi213, Ifnar1, Il12a, Il15ra, Il7r, Insr, Ipo8, Irag1, Jrk, Katnal1, Kcnt2, Kdm4a, Klhl24, Klhl26, Kmt2a, Kmt2d,
Krt26, Kyat1, L3mbtl3, Lef1, Lgals4, Lrif1, Maml2, Map9, Mapk8ip3, Marf1, Mast3, Mbnl2, Mink1, Mis18bp1, Ms4a6c, Mxd4, N4bp3, Naip6, Naprt, Nbeal1, Ncapd3, Ncoa7, Ndnf, Ndor1, Nktr,
Noct, Nol4l, Nr2c2, Oas3, Osbpl7, Otub2, Otud7b, Parp11, Pex11g, Pgs1, Pign, Pigv, Plekhg2, Plekhm1, Ppcdc, Prdm2, Prkca, Psd4, Psg23, Pskh1, Ptp4a3, Rab3gap1, Rabep1, Rad51d, Rad52,
Ralgapa2, Ranbp10, Rb1cc1, Rbbp8, Rbm5, Rc3h2, Rccd1, Rfx5, Rnf169, RP23-281F13.1, RP23-316L10.2, Rrm2b, Rsl1, Setdb1, Slc12a4, Slc25a35, Slc35e3, Slc38a6, Slc43a3, Slc44a2, Slc8b1, Slf1, Snx21, Sp110, Sp140,
Srcap, St3gal6, Stat1, Stxbp1, Szt2, Taok2, Tbcel, Tcf20, Polk, Tfcp2l1, Tfdp2, Tm6sf1, Tmem72, Tnrc6b, Tob1, Tom1l2, Trgc3, Trim39, Trim56, Tsc1, Tspyl4, Ttc39b, Ttf1, Ttll1, Uckl1,
Uhrf2, Ulk3, Usf3, Wdr13, Wdr31, Wrn, Zbtb26, Zcchc7, Zfp110, Zfp263, Zfp426, Zfp456, Zfp626, Zfp638, Zfp646, Zfp758, Zfp780b, Zfp874a, Zfp874b, Zfp94, Zfp942, Zfp958, Zfp975, Zfyve1, Zmat3

Down-regulated or lower (250):
Ndufs3, Vdac2, Adam33, Trem1, Cdt1, Zfp987, B3gnt3, Ranbp1, Pdap1, Sf3b4, C1qbp, Rps6ka4, Mgat4a, Rpl36-ps3, Blmh, Ppp2r1a, Abhd17a, Gm13413, Pxn, Banf1, Mrps7, Sardh, Ctla2b, Vim, Cyp2d22,
Hint1, Eif4h, Slbp, Itsn1, H3c2, Uba2, Rbm47, Ethe1, Abr, Mybbp1a, Psmd1, Mrpl37, Hspa8, Npm3, Gm5527, Psap, Lpcat1, Atp5f1d, Wdr46, Scand1, Atp5pb, P2ry6, Lars2, Zwint, Uchl3,
Rnaseh2b, Skida1, Tmed3, Inka1, Lsm7, Bzw1, Cenpv, Gpx4, Pmf1, Sar1b, Pno1, Ppih, H3f3b, Smu1, Drap1, Siva1, Snrpg, Papln, Lmnb1, Mdh1, Cct3, Rfc3, Dock4, Entpd5, 4930486L24Rik,
Ffar2, Mcm2, Olfm1, Rps8-ps1, Polr2j, Txn1, Metrn, Tmpo, Atp5f1b, H3f5, Aldoa, Psma3, Arl6ip4, Tcof1, BC048546, Prpf19, Rgs7bp, Myoz1, Ywhae, Prr5, Psmb2, Prdx1, Ran, Mtch2, Cdkl1,
Pcna, Acsl1, Tubb5, Neurl1b, Rassf3, Srsf2, Fth1, Erh, Lrrc59, Aifm1, Slc66a3, Ung, Vrtn, Svil, Ptpa, Timm50, Hsp90ab1, Rpl27a, Gins1, Pgam1, Myo18a, Fbl, Rbbp7, CAAA01147332.1, Atp5mc3,
Clec12a, Pdf, Fbl-ps2, Elk3, Eef1d, Hsp90aa1, Ppa1, Mrpl12, Dnajc9, Ndufb8, Mkrn1, Snx29, Cnpy3, Rtn1, Mapkapk2, Pld4, Slc25a3, Pcbp1, Nudt16l1, B3galt5, Gadd45gip1, Hsd11b1, Hnrnpd, Ipo5, Trem3,
Pnkd, Nfkbiz, Enoph1, Mgat1, Hnrnpm, Raly, Mybpc1, Psmc1, Rcbtb2, Axin1, Dut, Selenoh, Cracdl, Ube2j2, Stip1, Mcm5, Lin28b, Gm13461, Cdc42se2, Timm23, Pcbp2, Psmd2, Por, Atp5mc1, Snrpd3,
Get4, Map2k2, Lhpp, Grpel1, Higd1a, Clec3b, Lgmn, Itpr3, Hspbp1, Ndufb10, Prmt1, U2af2, Olfml2b, Lig1, Gm7666, Sdhd, Mrpl54, Mcm7, Sap18b, Cdk2ap1, Scel, Tmem40, Ndrg1, Bok, Itga5,
Rab36, Psmb7, Grwd1, Card6, Plp2, Ppia, Map4, Tmed6, Atp5po, Chchd2, Eya2, Pkm, Dnajc19, Dennd2b, Mrpl4, Tuba4a, Nhs, Lyz2, Prtg, Inpp5a, Ptpn18, Cox5b, Ccdc124, Nasp, Wdr45b,
Gm36189, Gpr161, Mrpl40, Lrp8, Net1, Polr2e, Rbbp4, Suclg1, Uck2, Ash2l, Aldh3b1, Ube2s, Gpr35, Tmed2, Krabd3, Nme2, Rex1bd, Tuba1b, Pde5a, Hspe1, Tiam1, Cnbp, Mvb12b, Cxcr3, Ndufa8
